Organism: Homo sapiens
Source: Enrichr library Proteomics Drug Atlas 2023
Set type: proteins whose abundance changes after treatment with a compound
Resource: https://www.nature.com/articles/s41587-022-01539-0

Up-regulated or higher (149):
ADAT2 ADGRL1 ADPRH AKAP9 ALDH1L2 ALKBH5 AMD1 ARHGEF26 ARID3A ARL13B ARNT AXL B3GALNT2 B3GNT2 B4GALT2 BBS1 BCL7C BET1 BHLHA15 C1QTNF3 CABIN1 CCNT2 CHD6 CHST3 CIRSR
CLIP4 CNOT8 CRTC1 CUX1 DEGS1 DEPDC1 DGKD DKK1 DNAJC30 DUSP5 EFCAB14 ELF2 ELFN2 EME1 ENTPD7 ETV3 FAAH FAM234B FBXW7 FGFR1OP2 FN1 FRMD6 GALNT10 GALNT4 GRTP1
GTF2IRD1 HFE HGFAC HID1 HLA-F HMGXB4 HNRNPC IMMT IP6K2 JAG2 KANK1 LENG9 LSM11 MAGEA2 MAGI3 MAP3K2 MDM2 MFF MFHAS1 MOSPD1 MYT1 NAV3 NDFIP2 NEK4 NOL12
P3H4 PDE4DIP PDK1 PIP PKHD1L1 PLD6 POMT2 PUS3 PXDN RAET1G RAPGEF1 RBMXL3 RBSN RFT1 RNF7 RUSC2 SCRN3 SEC11C SEMA6B SEMG2 SEPTIN7 SERPINB8 SIAH2 SIMC1 SLC25A29
SLC26A2 SLC2A13 SLC35F2 SLC9A7 SMTN SNAPC2 SNRNP35 SOCS2 SPATA2 SPATA2L SPOP SRD5A3 SS18L1 STIL SUCO SUPT3H SVIP SYNE3 SYNJ1 TBP TEDC2 TGFB1 THAP11 TMEM222 TNKS
TNXB TRPM1 TTLL4 TXNRD3 UBXN8 UPP1 USP48 USP6NL USPL1 VAV1 VEZF1 VPS37B VPS52 ZBTB2 ZBTB44 ZBTB7B ZFYVE21 ZFYVE28 ZNF142 ZNF280B ZNF428 ZNF507 ZNF561 ZNF579

Down-regulated or lower (148):
ACP6, ACY1, ADIRF, AGFG2, ALDH1A1, ALDH1A2, ALDH1A3, ALG3, AMDHD1, ANKRD46, ANKS6, APOB, APOL2, ARHGAP44, ATP5PF, ATP6V1F, BCAM, BCAS2, CAP2, CARD19, CCDC90B, CCNQ, CDC42EP3, CDK2AP1, CDK6,
CEP128, CEP290, CLCN3, CLDN3, COMMD3, COMMD5, COQ10B, CPOX, CRLF1, CYP20A1, DENND4A, DEPDC5, DHRS3, DMXL2, DTWD2, DYNLT3, EEF1A1, ENDOV, ERICH5, ESCO1, FAH, FAM120C, FBF1, FBXO17, FDFT1,
FOSL1, GALNS, GALNT5, GATC, GDA, GDF15, GNB1L, GNPTG, HERPUD1, HGH1, HLA-A, HLA-B, HMGCS1, HSD17B8, KIAA1586, KIF1B, KLHL25, KLHL42, LAMTOR2, LAPTM4A, LRRC45, MAFF, MIF, MITD1, MLXIPL,
MNX1, MSMO1, MSRB2, MTERF4, MTF1, MYO9A, NCOA7, NENF, NFKBIE, NLGN2, NPEPL1, NR2F2, NUDT18, NUTF2, P4HA2, PALB2, PARP12, PCMTD2, PDP2, PLA2G6, PLAAT3, POLR3K, PPHLN1, PPP1R15B, PPP1R2B,
PROSER1, PRR5, PSMB9, PTGES, PTPRK, RABEP2, RAP1B, RASAL1, RASSF8, RBMS1, RCBTB1, RNF149, SCAND1, SGSH, SH3D19, SHB, SLC22A5, SLC25A28, SLC25A36, SLC30A7, SLC61A1, SLC67A1, SLC9A6, SMARCA2, SMOX,
SPRED2, SPRTN, TAB2, TIMM8A, TNFAIP8, TPCN1, TRAK2, TRIM14, TRMT112, TSPAN15, TTYH3, VPS54, WDR91, XPA, YPEL5, ZBTB45, ZCRB1, ZFP36L1, ZKSCAN4, ZNF124, ZNF324, ZNF451, ZNF777

Gene set: ML365
